# CPC017 MCF7 24H-homoharringtonine-10.0

Organism: Homo sapiens
Source: Enrichr library LINCS L1000 Chem Pert
Set type: genes differentially expressed after treatment with a drug or compound
Resource: https://clue.io/

Up-regulated or higher (141):
ABCA5, ABCE1, ADAMTS7, ADCYAP1, AGO2, AKIRIN2-AS1, AKR1A1, AKR1C3, AMDHD2, ANXA11, AP2S1, AQP1, ARHGAP33, ARHGAP35, ARID1A, ARID5B, ART1, ATP2B1, ATP5F1D, ATP6V0B, ATXN10, BAP1, BEX4, BTN2A2, C11orf71,
CALU, CCDC59, CCL17, CCL25, CCND2, CD44, CD84, CFH, CHD8, CNOT8, COPS8, CRAT, CTBP1, CXCR5, DHRS7, DKK3, DPM2, DUSP22, DYRK2, DYRK3, ECH1, ECPAS, EDEM3, EGF, EI24,
EIF4E, EN1, EPB41L2, EPHA3, ETF1, FAM153A, FGA, FGF5, FLJ42627, FRY, FTSJ1, FZD8, GABRA4, GOLGB1, GPR107, H2BC4, HAVCR1, HAX1, HFE, HLA-C, HOXA1, HTATSF1, HUNK, ID4, IFI44L,
IGF2R, IGFALS, IL22RA1, INKA2, INPP5D, IQGAP1, ITCH, ITGB4, JPT2, KAT8, KAZN, KCND3, KHDRBS3, KLHL21, LAMB1, LAP3, LHCGR, LILRB3, MAP2K2, MEIS3P1, MIA2, MOCS2, MPP3, MT1G, MTMR7,
NABP1, NBR1, NCR3, NOX4, NPHP4, NPTN, NPTX1, NR0B2, NTRK2, OAZ2, OPLAH, OR2J2, OSGIN1, PCM1, PDE4DIP, PLEKHH3, PNP, PPFIBP2, PPP2R5D, PPP6C, PRCP, PRKCI, PSMA2, PTPA, PTPN21,
PTPRO, PWP1, RAD50, SORBS3, SYK, SYNRG, TAF1A, TBC1D1, TLCD3A, UGCG, ULK2, UTP14A, XBP1, ZBTB35, ZWILCH, ZWINT

Down-regulated or lower (124):
- CHD3 (chromodomain helicase DNA binding protein 3)
- BTBD7 (BTB domain containing 7)
- TGFBR2 (transforming growth factor beta receptor 2)
- ETAA1 (ETAA1 activator of ATR kinase)
- BMP1 (bone morphogenetic protein 1)
- CORT (cortistatin)
- CASP10 (caspase 10)
- ELP5 (elongator acetyltransferase complex subunit 5)
- ARFGEF1 (ARF guanine nucleotide exchange factor 1)
- TOR1A (torsin family 1 member A)
- ACTR5 (actin related protein 5)
- GPR85 (G protein-coupled receptor 85)
- ERAL1 (Era like 12S mitochondrial rRNA chaperone 1)
- UBE3B (ubiquitin protein ligase E3B)
- ADRA1A (adrenoceptor alpha 1A)
- CLCA2 (chloride channel accessory 2)
- CAPRIN1 (cell cycle associated protein 1)
- CYP1A1 (cytochrome P450 family 1 subfamily A member 1)
- CAPNS1 (calpain small subunit 1)
- COPB2 (coat protein complex I subunit beta 2)
- ELP4 (elongator acetyltransferase complex subunit 4)
- ATP9B (ATPase phospholipid transporting 9B)
- BPIFA1 (BPI fold containing family A member 1)
- PRKACA (protein kinase cAMP-activated catalytic subunit alpha)
- CLASP2 (cytoplasmic linker associated protein 2)
- CD3G (CD3 gamma subunit of T-cell receptor complex)
- HLF (HLF transcription factor, PAR bZIP family member)
- CALR (calreticulin)
- CCT8L2 (chaperonin containing TCP1 subunit 8 like 2)
- ASS1 (argininosuccinate synthase 1)
- CDC14A (cell division cycle 14A)
- CTNND1 (catenin delta 1)
- DECR2 (2,4-dienoyl-CoA reductase 2)
- ATP2A3 (ATPase sarcoplasmic/endoplasmic reticulum Ca2+ transporting 3)
- GNPAT (glyceronephosphate O-acyltransferase)
- CPOX (coproporphyrinogen oxidase)
- STAT5B (signal transducer and activator of transcription 5B)
- APOL3 (apolipoprotein L3)
- AP1S1 (adaptor related protein complex 1 subunit sigma 1)
- CNOT4 (CCR4-NOT transcription complex subunit 4)
- RETREG2 (reticulophagy regulator family member 2)
- ADAM3A (ADAM metallopeptidase domain 3A (pseudogene))
- ATXN7L1 (ataxin 7 like 1)
- HMGN5 (high mobility group nucleosome binding domain 5)
- DKC1 (dyskerin pseudouridine synthase 1)
- PUM2 (pumilio RNA binding family member 2)
- DENND3 (DENN domain containing 3)
- DTX3 (deltex E3 ubiquitin ligase 3)
- CENPC (centromere protein C)
- LBR (lamin B receptor)
- OXSM (3-oxoacyl-ACP synthase, mitochondrial)
- RETREG1 (reticulophagy regulator 1)
- FKBP1A (FKBP prolyl isomerase 1A)
- FZD9 (frizzled class receptor 9)
- AKAP13 (A-kinase anchoring protein 13)
- CEP135 (centrosomal protein 135)
- CAPN9 (calpain 9)
- DNAJB1 (DnaJ heat shock protein family (Hsp40) member B1)
- LAMB4 (laminin subunit beta 4)
- ESYT1 (extended synaptotagmin 1)
- ASPN (asporin)
- MRPL19 (mitochondrial ribosomal protein L19)
- CENPN (centromere protein N)
- DICER1 (dicer 1, ribonuclease III)
- POP4 (POP4 ribonuclease P/MRP subunit)
- FBXO11 (F-box protein 11)
- MACF1 (microtubule actin crosslinking factor 1)
- HNRNPH2 (heterogeneous nuclear ribonucleoprotein H2)
- IGHM (immunoglobulin heavy constant mu)
- EMP1 (epithelial membrane protein 1)
- ALDH3B1 (aldehyde dehydrogenase 3 family member B1)
- SLC35B1 (solute carrier family 35 member B1)
- CRISP3 (cysteine rich secretory protein 3)
- CTNNA1 (catenin alpha 1)
- PVR (PVR cell adhesion molecule)
- DIAPH1 (diaphanous related formin 1)
- FLJ13224 (uncharacterized LOC79857)
- CRYBB1 (crystallin beta B1)
- HFE (homeostatic iron regulator)
- RRP8 (ribosomal RNA processing 8)
- GABBR2 (gamma-aminobutyric acid type B receptor subunit 2)
- TENT4A (terminal nucleotidyltransferase 4A)
- DSP (desmoplakin)
- DNAJC4 (DnaJ heat shock protein family (Hsp40) member C4)
- EFCAB14 (EF-hand calcium binding domain 14)
- CALCRL (calcitonin receptor like receptor)
- APOL5 (apolipoprotein L5)
- AP3S2 (adaptor related protein complex 3 subunit sigma 2)
- EML3 (EMAP like 3)
- CBLB (Cbl proto-oncogene B)
- VCAN (versican)
- H2BC8 (H2B clustered histone 8)
- ASB4 (ankyrin repeat and SOCS box containing 4)
- CAPN3 (calpain 3)
- CASQ2 (calsequestrin 2)
- OXCT1 (3-oxoacid CoA-transferase 1)
- ACTN1 (actinin alpha 1)
- CCZ1 (CCZ1 vacuolar protein trafficking and biogenesis associated)
- HLTF (helicase like transcription factor)
- FRS2 (fibroblast growth factor receptor substrate 2)
- CASP7 (caspase 7)
- ASMT (acetylserotonin O-methyltransferase)
- CALM3 (calmodulin 3)
- CRK (CRK proto-oncogene, adaptor protein)
- ARHGEF12 (Rho guanine nucleotide exchange factor 12)
- ATP6V1D (ATPase H+ transporting V1 subunit D)
- PAFAH1B3 (platelet activating factor acetylhydrolase 1b catalytic subunit 3)
- EBP (EBP cholestenol delta-isomerase)
- EID1 (EP300 interacting inhibitor of differentiation 1)
- PTK2 (protein tyrosine kinase 2)
- CEACAM3 (CEA cell adhesion molecule 3)
- DFFB (DNA fragmentation factor subunit beta)
- ELK4 (ETS transcription factor ELK4)
- ARL1 (ARF like GTPase 1)
- TRAPPC6A (trafficking protein particle complex subunit 6A)
- BLNK (B cell linker)
- AMZ2 (archaelysin family metallopeptidase 2)
- ST3GAL5 (ST3 beta-galactoside alpha-2,3-sialyltransferase 5)
- CLTCL1 (clathrin heavy chain like 1)
- ZDHHC6 (zDHHC palmitoyltransferase 6)
- EIF5A (eukaryotic translation initiation factor 5A)
- GPR161 (G protein-coupled receptor 161)
- CAPN2 (calpain 2)
- DHRS2 (dehydrogenase/reductase 2)
